# GSE199204,GSE211619 4 V 5 GLUTAMINE HUMAN

Organism: Homo sapiens
Source: Enrichr library RummaGEO DrugPerturbations 2025
Set type: genes differentially expressed after treatment with a drug or compound
Resource: https://rummageo.com/

Up-regulated or higher (678):
RARA, GPX4, LMO4, CCNL2, IFNGR2, TMEM45A, BIN2, S100A10, PFKFB4, NACA, SIGIRR, GPNMB, GTPBP2, MT1X, RIOK3, AGAP9, FCGRT, AP1S2, MCL1, ABHD4, RFXANK, ID2, PABPC1, GNPTG, PHGDH,
STARD4, PCK2, SH2D3C, GRN, HMGCS1, STOM, GNA15, RPL10A, LIMD2, TES, RGS1, AKNA, PRAME, PGM1, RNASEK, RHOA, FDPS, TNFSF9, NDUFA2, PDE7A, ARPC3, RNASET2, CST7, NCOA7, GPX1,
HSD17B12, PBXIP1, CD44, VGLL4, GABARAP, ITM2C, MTHFR, PTGS2, CD63, TSPYL2, ADM2, CARS1, EIF1B, OAZ1, GUSB, CCDC59, PCBP2, LPO, TSPAN4, RBM3, RAB37, ERG28, CYTIP, NAPSA, BNIP3,
INHBE, CHMP1B, ATP8B3, CCNL1, RTN2, ZC3H11A, TPSB2, VAT1, MYADM, FOSL2, SQSTM1, JUN, CDPF1, ANPEP, SERINC3, TRIB3, HILPDA, NFATC4, ZNF414, CREB3L1, ARHGDIB, MXI1, SEPTIN6, PRTN3, FLT1,
TWF1, SNRPN, PDE6G, NCAPG, MYRF, HBEGF, CHRAC1, CD99, CES1, VSIG4, WDR45B, AEBP1, EEF1B2, HCK, MNMIP1, GADD45A, BBC3, PLP2, UBE2B, PNPLA8, VKORC1, HEXA, BRSK1, MOSPD3, CD68,
RASA4B, SH3BGRL3, IDH2, BNIP3L, EIF2S3, RPS20, WIPI1, PTEN, MAGED1, LY6G6C, P4HA2, ALPK1, PTGDS, FIG4, SRSF7, AARS1, MARS1, COX7A2L, PTMS, NIBAN1, RNF138, ACSS2, ZFP36L1, SP100, NDRG1,
KDM6B, CYTH2, TCIRG1, ANXA11, NFKBIZ, ATP5MC2, EIF3L, TMBIM6, FNIP1, CARMIL2, MPP3, PLCB2, IDI1, CISH, TNFRSF10D, ASAH1, MRPL37, SPON2, CST3, TPSAB1, RPL28, GAPDH, TUBB2A, MYLIP, NINJ1,
TPT1, SMIM3, APOE, SPI1, ALDOC, RFX8, HNMT, EIF1, TMC8, FERMT3, BEX2, HSD17B11, MIDN, MT1E, RHOC, UBE2J1, TNFRSF1B, TYROBP, SRSF5, HLA-B, TADA3, NR4A1, NPIPB12, PDPK1, TGM5,
TRA2B, RAC2, RIGI, FCER2, GPCPD1, SFXN3, RTN3, SLC38A1, NAV1, MLST8, ATP6V1E1, TRAPPC1, DAZAP2, CALCOCO2, C6orf120, GSX1, TMEM219, RGS16, RHOQ, INSIG1, HTRA3, CDK5RAP3, SYAP1, PRDX5, COL18A1,
GDF15, ATF3, RPL11, TESMIN, ATP6V1F, LGALS8, NLRC4, ZNF83, TARS1, RAB43, ZFP36, H3-3B, WBP2, HOXA9, ECM1, PLEK, PHLDA1, NAP1L1, LMBR1, FAM117A, CPXM1, NTAN1, MMP1, FOSB, MRPL13,
OSTF1, SRGN, SH3BP2, GNAS, TNS1, H1-4, DUSP12, AGA, MAP4K1, AZU1, TTLL3, CYP51A1, IL1B, PLA2G15, SLC38A2, PSPH, SLC3A2, PGK1, KLF6, IFI30, MOCOS, CSNK2B, ELF3, MOB3A, BTG2,
CCNG2, MPO, COL6A2, SLC2A1, TGFB1I1, HLA-C, EREG, CXXC1, DDIT4, MT2A, MATN2, CLEC1B, MYL6B, UBC, RACK1, ZMYND8, BCL3, BCKDK, LPXN, DPEP3, GPSM3, CLDND1, IRAK2, TRIP10, MAP3K15,
HLA-A, TSPOAP1, SGK1, NEDD9, EIF3F, KLF9, BTN3A3, ZBTB1, ZC3H12C, ADCY6, IL10RB, KDM3A, MGST3, WDR54, COMMD3, B2M, KCND3, CCDC88B, LOC102724560, HOOK2, YPEL5, CHMP2A, PTBP2, GLUL, RMDN1,
ERO1A, FUCA1, ANP32B, MEF2D, ETS2, CDKN2C, MYO15B, CCPG1, GRINA, FTH1, PFKP, COL7A1, EGR1, CLIC4, CBR4, IFRD1, ANKZF1, RPS13, LENG8, FOSL1, PECAM1, DENND1C, MYO1G, DDIT3, FNBP1,
FTL, NCF1, PPP1R18, ORAI3, UBL4A, WDTC1, PLIN2, SARS1, TGFB1, SLC6A8, PMAIP1, SHMT2, DENND5A, WARS1, PCED1A, VLDLR, PKM, CYTH4, CD300A, SAMSN1, ALG13, FIS1, MSMO1, ENO2, TSC22D4,
CHAC1, STC2, TIPARP, MYO1F, ALDH3B1, EGLN1, METTL23, TPM4, DENND2B, NPIPB3, ZNF821, VWA5A, MVD, RGL2, MTHFD2, EEF1A1, TRIB1, AIG1, CD82, RNASE2, PRAM1, ABHD14B, ACTG1, SLC7A11, ATXN2L,
LMTK3, RAP1GAP, IER3, NAMPT, AHR, FYN, CIRSR, ADIPOR1, NCF4, LOC102724428, P2RX4, TRIM8, PIKFYVE, HEXB, CCM2, BTG3, C12orf57, CYP1B1, TNF, PPARD, SNX3, SDC2, LONP1, PHF21A, SMIM14,
UBALD1, AP2S1, SNAI1, CSRNP1, RPS6, WAS, RPS7, SOCS3, TENT2, LAPTM5, MTMR4, NFKBIA, RPL19, GBE1, NDUFA7, TESK2, ATP6V1G1, XBP1, UBE2R2, STXBP2, IER2, TRPM4, GNB2, EIF3H, RAD23A,
GAA, GIPR, VMP1, EEF2, PLD3, RPL15, HOXA3, RHOB, UBE2S, MDM4, ITGAX, PYGL, SERPINE2, DHCR7, EVI2A, FLRT2, SMAP2, ARHGAP9, LEPROT, LZTS1, CCZ1B, EIF4EBP1, CD164, RELB, ANKRD13D,
CTDSP1, DENND3, HLA-E, FKBP8, PFKFB3, CDC42EP3, IRF1, RUNX1, SOAT2, TBC1D17, HSD17B14, KLF2, CACNA2D4, ALDH2, VSIR, CXCL8, ZNF385A, EDEM1, MEF2A, RPL3, CD55, NPIPB11, ZNF395, PYROXD1, CTSD,
ZYX, TIMP1, GARS1, NRM, CCNDBP1, HMOX1, DDX39B, TNIP1, PGLS, ATOSB, LOC112694756, MAP1LC3B, METRNL, RAP2C, RAB13, P2RX1, RPL29, LITAF, GOLT1A, CSF3R, SLC2A3, GSTP1, MXD1, FGFR1OP2, TM7SF2,
CBX4, TOB1, CD69, RPL36A-HNRNPH2, ZNF160, CLSTN3, CCNI, HOXA5, HAPSTR1, NPC1, TECR, PSTPIP2, SUMO2, C1RL, SF3B2, GOLGA2, PNPLA2, PNRC1, ZNF667, TBC1D8, SYTL1, RAB6A, NFIL3, NPC2, ATL1,
SCD, TMEM97, CXCL2, ASNS, JMJD6, SNRPA, MBD6, RPL7A, STK24, SDHAF3, KDELR1, VIM, HSH2D, LBHD1, LMNA, RPL4, KLF11, SH3BP1, FOS, MYL12A, MAGED2, H1-0, MMP14, RNASEH2A, P4HA1,
RSL24D1, ATP6V0C, PPFIA4, KLF10, UCP2, APOC2, PSAT1, FAM43A, KDM7A, DPP4, GCA, EGFL7, MVK, MAP2K1, ARRDC3, FCER1G, CASP4, MDH2, GPR160, RPS8, FDFT1, ACAP1, CFP, PITPNM1, TMEM179B,
JUND, NEU4, PAN3, ITM2B, HPCAL1, TNFAIP2, GSN, PDZD7, RPS3A, RPL5, NKG7, BHLHE40, ICAM1, COLEC11, TUBA1A, PLEKHA2, CCL5, AKIRIN2, F11R, PARVG, PGPEP1, PPP1R15A, PTGER4, PPDPF, LAIR1,
NOP53, SFTPA2, RPL13A, GLYAT, MMP24OS, CNN2, ANKDD1A, TMEM59, HAX1, DDB2, H2BC21, IGBP1, ATG16L2, ATF5, SESN2, TXNIP, SERTAD2, ENO1, SLC25A37, MDM2, CD70, LRP10, ALDH1L2, NFKB2, TSC22D3,
H1-2, MDK, ALOX5AP, H2BC12, CCDC28A, RPL12, QPRT, PLEKHH3, SPRED2, BMF, MCRIP1, GNPDA1, DDX5, IGF2BP2, ATF4, RAP2B, ZBTB7B, SRSF6, RBCK1, KLF4, PPP1R2, FSCN1, VEGFA, ARL8A, NPIPA2,
PTPRC, DYNLRB1, ACD

Down-regulated or lower (1021):
UBE3C, SCAMP1, AFG3L2, SEMA3G, SIPA1L1, MTG2, NSD1, SRPRB, DFFA, CDC42BPB, UHRF1, LUZP1, SRRT, SLC38A5, CUL4A, DDI2, EXOC5, HSPA1B, MPRIP, SYNCRIP, AHNAK, IPO7, VPS13A, ATF7, LARS1,
SZT2, DZIP1, LPCAT1, GLYR1, USP36, TYMS, HERC4, ICMT, SEC61A1, NOC3L, PI4KB, TMEM63A, CIPC, ADI1, ZNF37A, WDFY4, SOAT1, POLR1B, MEX3A, EMSY, EARS2, CCT3, YWHAE, ATAD3A, JPT2,
JARID2, MLEC, RNF213, PHF20, BAZ1A, KDM1B, DDIAS, LMNB2, AGFG1, SLC39A14, MAP4, CDV3, WDR82, NCLN, CUL1, EYA3, TDG, RBM15, FRYL, TNRC6A, DDX23, HEATR3, AMOTL1, FLRT1, KNOP1,
MTCL2, TRMT13, TACC1, ZNF106, CNOT1, MOGAT2, IPO5, CDK6, SRSF1, MDC1, TIMELESS, DDX46, SLC25A21, PIKFYVE, SEC31A, LRP5, APMAP, TEX261, CCT4, TRIM65, ZMYM4, UBE4B, SPTBN1, ANKLE1, COLGALT1,
MSH6, SLC1A3, TOMM70, DGCR2, ZW10, ZBTB6, SURF4, SIMC1, AQR, PTCD3, MDGA1, DDX10, KDM1A, API5, MACF1, SFXN4, MINPP1, DYNLL2, MTDH, GNPNAT1, PDCD6IP, KLHL18, CCAR2, H2AZ1, VCP,
TET3, PEX6, CAB39, MAGT1, AKAP1, CERS6, ITSN1, PA2G4, PPARGC1B, MYO18A, TRPM2, POLK, SRPK1, XPO7, GLG1, DIXDC1, DNAJC3, TUB, UBE4A, CCN3, ABCE1, NUP160, RBM12B, FBN2, LYST,
SATB1, ZDHHC3, CALR, LRPPRC, MRPL19, MBD4, USP9X, IDE, ICE1, SEC23IP, SEC14L3, DYNC1H1, DIP2B, ANKRD52, ADCY1, DIS3L, SLC12A2, CLUH, ISG20L2, KLHL9, EBF3, G3BP1, ALDH18A1, FAM199X, GFM1,
TAF1D, CDK12, MAD2L1, ORAI2, NCBP1, EXT2, WDCP, USP13, MTA2, GNL3, MCM7, PFAS, HIC2, RAB5C, RUVBL1, SLMAP, DDX1, TBC1D5, HECTD4, CCT7, UBR3, ZBTB40, MYCBP2, PUS7, GNPTAB,
ZWILCH, HSPD1, NCR3LG1, HTATSF1, S1PR3, ATP5F1A, CCDC86, ANKS1A, TOMM40L, RHOXF2, NOC2L, NUFIP2, YLPM1, PPIP5K2, ADGRL2, TPR, CCNJ, PNRC2, LRRC58, EFTUD2, MANF, GNAQ, ZNF81, RXRA, CCT6A,
SSH2, TM9SF2, ONECUT2, JRK, HSPA5, KMT2D, ITPR1, PPP1R14B, HEXD, MED23, TFRC, SORL1, CBFA2T3, PRDM2, KAT6A, GANAB, ABCC10, KCNQ5, KMT2C, ADCY9, HSPA4L, HSPA1A, NLN, TAF4B, MCM4,
NOL11, GTF3C1, HNRNPM, TXNRD1, ACOD1, ZEB2, ALG11, LCOR, BDH1, HNRNPK, NUP98, MFAP1, PURA, VARS1, RRBP1, HNRNPF, EMC10, ALYREF, KANK1, EXOC7, MCM6, TXNDC5, HIPK2, DHX15, RGSL1,
LIMA1, WDR5, CTSC, UBP1, DOCK10, KIF11, EIF3B, ATP1A4, DDX20, BAZ2B, PSME3, BDP1, HSPH1, STIP1, DHX35, ISOC1, ILF2, EIF3J, KIF1B, ATP5MC3, MAPKAP1, HUWE1, ARFGEF2, NBPF1, MSN,
GTPBP4, MSH2, POLR1A, UBA1, SCD5, APEX1, CRYBG3, PRKCB, QSER1, MTHFD1, BAZ1B, CDAN1, TBC1D2B, IL17RA, ARID1B, CAND1, POLR1G, CFAP97, PNPO, MYB, PDIA4, SF3B1, USP24, DPH2, MAP3K20,
CHD3, TRIM26, USO1, SCLY, YWHAG, RPL7L1, MDN1, CHD1, NUP188, WNK1, ASPM, SENP1, ANKRD17, HERC1, ENTPD6, QTRT2, MECP2, MRPS16, TNPO2, LRRC14, RNF4, RCC1L, GAR1, RRN3, GDF11,
WDR75, PPM1F, DCAF13, HDGF, PALM2AKAP2, SMG7, SLF2, CTPS1, SCARB1, PHACTR3, UTP20, DIAPH1, HECTD1, TMEM184C, NOMO1, KPNB1, PDS5A, MPZL1, ARHGEF11, SART3, EIF3A, HERC2, BCL2, LRRK1, SFPQ,
PPP4R3B, FTSJ3, UTRN, TRAP1, MTARC1, COPB2, CDR2, PTPN7, SAFB2, CHD8, NOTCH2, RPP14, TUBGCP4, TRIP13, CLASP2, MCM3, EXOSC10, FBXO33, TTLL4, NIN, ABCF1, EMILIN2, SRP68, VPS13B, SEC14L1,
TUBB, BIRC5, ROCK1, ZC3H13, RELCH, NCOR1, SRRM2, ZHX1, NSD3, ZBTB26, INTS8, TSLIG3B, ABCF2-H2BK1, UBQLN4, EIF2B5, SPRTN, HACD2, ZNF510, MGA, TNKS, ELAC2, FASTKD2, BIRC6, DDX17, KDELR2,
LSG1, NCAPH, REXO4, TBC1D4, NCOA6, E2F3, ATIC, DICER1, SLC35F2, ADAR, ZMYND19, YTHDF1, JADE3, RPTOR, TOP2A, SFMBT1, NSD2, UBTF, RLIM, FRMD3, HYOU1, ZNFX1, PAICS, EXOSC2, PRRC2C,
AK2, AREL1, C1orf216, SF3B3, PLEKHB2, AMER1, ASXL2, KMT2A, TMEM33, TMPO, THRAP3, P2RY8, TOP2B, IARS2, SLC5A3, SMYD5, CLSTN1, SMC1A, BAHCC1, POLA1, UGGT1, SERINC5, DNAJC5, MAPK14, NUP133,
ZBTB39, TRIP12, PRPF38B, MLC1, CBX1, IQCE, PRDM15, CCDC144A, ZNF343, EDEM3, SMG1, GPATCH4, BUB1, PPP1R9B, PRICKLE1, MEIS1, NCDN, CTCF, PFKM, DCTN1, IGF2R, BLTP2, NUP205, AGPAT3, EIF2AK2,
MFN2, G3BP2, FUS, STT3A, RBM5, CENPF, RCC1, CHD7, ARFGAP2, MAPKAPK3, GRWD1, UHRF2, TCOF1, ROCK2, PRRC2A, FAM53B, DHCR24, HIP1, EIF2AK4, AGO2, ELF4, GTF2I, VPS13C, CHD9, PTGES2,
PRLR, ZNF780B, GTF3C4, PIGG, ST6GAL1, DCTPP1, RAD23B, IRF8, DNAJA1, RBBP5, GART, ALPK3, KIF3B, ATP11A, KHDC4, CDC5L, XRN2, CDK5RAP2, SLC71A2, SETD5, ANKFY1, ZNF445, TATDN2, ATP2B4, IFRD2,
MAPK1, PPP6R3, NXPE3, PSMD2, SPTAN1, DOCK1, EIF4H, HLA-DRA, HEATR5B, DHX34, AARS2, NOM1, UBAP2L, FAM120A, UNC5C, TP53BP1, MTRR, MRS2, XPO5, ABCC4, PGAM5, MCMBP, SLC16A1, METTL16, SLC36A1,
SLC25A44, CENPO, SSB, PUM2, MSTO1, FANCB, ARHGAP35, SLC35B4, UBE2Q1, SCAF4, ATP2A2, EMC1, HYAL2, ZC3H15, METTL13, WAPL, CHCHD7, TOPBP1, ATP13A3, RAB8A, RALGAPB, GALNT10, ZNF407, ARID1A, PBRM1,
RRP1B, NEU3, FLNB, RANGAP1, ADCY7, TRAM2, SELENOI, AHSA1, ACACA, CDK8, PI4KA, FKBP5, SH3BP5L, DNA2, UXT, HSP90AB1, CDC6, DIDO1, IL6R, P2RY2, ATAD3B, SPTSSA, FOXRED1, CENPE, PHF2,
RCC2, DIRAS1, HNRNPR, ATP8A2, AGPS, UBN2, GBGT1, AASDHPPT, EIF4A2, ZNF202, GMPS, ACIN1, NOMO2, AP2B1, UTP18, RAD18, MAML1, NAP1L4, NUP50, SLC39A7, MTREX, BLM, AKAP13, RASSF3, CDC23,
DDX56, SRCAP, TRIM41, DDX18, ASH1L, VKORC1L1, LGR4, PUM1, AK8, NMT1, PHF3, CAPRIN1, SSRP1, CAMSAP2, DNAJA4, DNAAF5, RGS12, FAF2, LYAR, FKBP4, ADSL, DCAF7, ZFC3H1, URGCP, TP53BP2,
NFKB1, LSM11, AZIN1, MRPL3, ENDOD1, NOL6, ARFRP1, SPINDOC, SON, TASOR2, IREB2, USP5, WDR7, B4GALT5, MKI67, UBR4, SESN3, ARMC1, FIGN, ENOPH1, CKAP5, HEATR5A, MSANTD4, SEC23B, RNF40,
NOL10, PKP4, MRM1, UPF1, FUBP1, POGK, KAT2A, CSTF3, SELENOH, TANC2, CDC25A, RFWD3, PYDC1, LAS1L, NCAPD2, SIK2, STAU1, XRCC6, TMEM138, POLR3E, TCP1, ADAMTS1, MLLT1, NDST1, CREBBP,
SNRNP40, MAVS, EIF4E, ZNF207, TSPYL4, RIOK1, CCT5, LARP1, CHD4, ANKRD36C, LPIN2, MEN1, EED, TTR, SMARCC1, FOXK2, PRMT5, HNRNPU, TM2D2, STT3B, DDB1, ALCAM, BLTP1, MIA3, POLGARF,
SUPT5H, SLC7A2, NOPCHAP1, RBM23, IKZF1, CBX8, TOR3A, LIN9, SPECC1L, CRYBG1, TRIM14, SMCR8, DKC1, YTHDC1, TMEM43, CCT2, ZFP41, LMO2, VPS35, RNASEH1, CSE1L, GALNT2, DNAJC11, XPO4, AFF3,
ARCN1, DNAJB6, SACS, PWWP3A, XPO1, POLDIP3, DHX9, CEP350, PDHA1, IFT57, CCR2, TASL, ODF2, BRI3BP, XRCC2, MGAT4A, CD99L2, CDON, AVEN, ANXA6, ZNF322, GATD1, SUPT16H, PTPRA, CACYBP,
TOP1, XYLT1, MGAT5, MESD, DYNLL1, PSMC3, NBPF19, USP32, DTL, CEP192, TRIM44, SLC38A12, BST2, VPS13D, PSMC6, BTAF1, PARP1, NDUFS1, SLCO4A1, NOP9, WDR4, TET2, TPP2, NAA15, STIL,
DNMT1, SNRNP200, ARF3, CPSF2, LARS2, PSD3, NUP210, GNS, GCN1, SND1, URB1, PROC, ANAPC1, RHOBTB2, UBR5, PDPK1, ZBTB24, PRKCA, RANBP2, IVD, C2CD2, TARDBP, GATC, CHORDC1, PRKDC,
ABHD15, ZSCAN12, MED12, ZDHHC5, MYO10, NUP155, MRPS7, IP6K1, PAPOLA, GNL3L, SLC29A1, RBM12, TEP1, POLR2A, LRRC59, NOLC1, SLC41A1, UBXN7, OAT, SERPINA2, DCAF1, LZIC, ERVW-1, CLEC5A, TULP4,
EIF4G3, RPE, PURB, NBPF14, HEATR1, GTF3C2, LARP4, UBN1, EIF4G1, STARD7, ZNF281, PRRC2B, FEN1, TCERG1, BRPF3, ANKRD27, GLS2, DOCK2, TRMU, WDR90, FERMT1, USP7, FNDC3B, ZNF304, HSPA4,
PIEZO2, ENGASE, GRAMD1B, ATMIN, CIAPIN1, ZFYVE26, ZNF780A, TAF15, MYBBP1A, NAA50, NCOA5, ATM, ANKRD33B, PLIN4, POGZ, THAP11, KIAA1958, LRP11, CEP250, PSMD1, CTR9, EPB41L3, GEMIN5, PES1, UBE2Z,
SETD2, URB2, ZNF3, SMCHD1, UAP1, PSMA6, WASHC2A, CD93, MFSD1, IPO13, GIGYF2, SLC5A6, TGOLN2, DCP2, SETDB1, VAV2, TAF2, ABCC5, LAMP5, C2CD3, WDFY3, UNC119B, CLTCL1, LTV1, AP5B1,
TIMM17A, TAF1, OTULIN, NSF, NOL9, SPAG5, TRIM27, ZNF618, COA7, ZNRF3, WDR3, LRIF1, TRRAP, NCAPD3, VCL, PPP5C, CLSPN, NFYA, SRPRA, DNAJB1, AHCTF1, PRR14L, SCAF11, CLTC, POLR2B,
ZNF521, USP48, TSLIG3A, PCDHB11, SEC24C, SEPSECS, TFDP1, SACM1L, KDM3B, AATF, MAP4K4, PDCD11, BMPR2, ZNF609, PRP4K, KCMF1, DGCR8, TSR1, PRPF8, PHB1, IQGAP1, TMEM214, CLPTM1L, HNRNPAB, BMS1,
NNT, SAFB, ERCC3, DHX37, GOLIM4, GALNT15, MTOR, PTDSS1, ELP2, PDXDC1, RAPGEF2, HSPE1, TWNK, NEK9, HNRNPA2B1, ILF3, DNAJA3, ZZEF1, CHD6, RABEPK, NUP153

Study: GSE199204, GSE211619
